# CPC015 MCF7 24H-perphenazine-10.0

Organism: Homo sapiens
Source: Enrichr library LINCS L1000 Chem Pert
Set type: genes differentially expressed after treatment with a drug or compound
Resource: https://clue.io/

Up-regulated or higher (90):
AAK1, ADH5, AKIRIN2-AS1, AKR1C2, AKR1C3, AMACR, APMAP, ARHGAP28, ARID4B, ARID5B, ASRGL1, ATP2B1, BATF, BET1, BHLHE40, CA12, CACNG5, CACYBP, CAPN10, CARMIL1, CBFA2T2, CCDC106, CCL5, CCR9, CD209,
CDC14B, CDC20, CDC40, CEP83, CES2, CHRDL1, CLCN7, CLEC1B, CPNE6, CRADD, CREB1, CRISP1, CRTC3, CRY2, DENR, DHRS7, DIRAS3, DLGAP4, DNMT3L, DOCK2, DSG2, EBP, EHMT1, ELP4, ENPP1,
EP400, ESR1, ETV2, FBXL6, FDFT1, FERMT2, FFAR2, FRS2, GAPDH, GHR, GNAI2, GPER1, GUCY1B2, GUF1, HES1, HLA-DRA, HLA-F-AS1, HTR5A, IL22RA1, ITPR1, JPT2, LSM14A, NAXD, NOTCH1, NVL,
PCGF2, POP4, RAC2, RAP1GAP, SMC1A, SORBS3, SPAG7, STK10, SYK, TCERG1, TMEM230, TMEM59L, TRAPPC3, UBQLN2, USP14

Down-regulated or lower (41):
ACTB AMD1 ANKLE2 ANKRD27 ANXA3 APPBP2 ARHGEF40 ASB1 ATP6V1D CACNA1I CD47 CDC14A CDC16 CDH18 CNOT4 COL4A6 COL5A1 CYP2C9 DAXX DBN1 DOCK6 EED ELF4 FAM215A FNDC3A
FRAT2 FXYD3 GABBR1 GFI1B GK GMIP GPM6A GPX7 H2AC8 JMJD6 NIBAN1 PDE4DIP PSME2 PYGL STAT5B WASHC3
